Gene list: Nystatin-134 mg/kg in Corn Oil-Rat-Kidney-1d
Species: Rattus norvegicus
Database: Enrichr library DrugMatrix
Set type: genes differentially expressed in rat or human cells and tissues after a compound
Resource: https://ntp.niehs.nih.gov/drugmatrix/

Up-regulated or higher (310):
Abcb10, Acads, Actl6a, Adamts1, Adora3, Adrm1, Ak3, Ak4, Akt1, Ankrd13c, Anpep, Anxa1, Arf4, Arf5, Arhgap27, Arl2bp, Arl6, Arl6ip5, Asic3, Atp1b1, Atp2b1, Atp5mc2, Atp5pb, Atp6ap2, Atp6v1a,
Atp6v1h, Baat, Bcas2, Bckdhb, Bckdk, Brd3, Bri3, Brox, C1qa, C1qb, C1qbp, C1qc, Calm3, Canx, Capn15, Cdipt, Chst10, Churc1, Cib1, Cisd1, Cmtr1, Copa, Cops9, Copz1, Cotl1,
Cox7b, Cp, Creg1, Cs, Csrp1, Cstb, Ctsh, Ctss, Cxcl12, Cyb5a, Cycs, Dapk1, Dcn, Ddc, Defb1, Dhtkd1, Dio1, Dlat, Dnaja2, Dohh, Dpp7, Dus1l, Dusp3, Dync1i2, Eef2,
Egf, Egln1, Eif4a1, Eif4g2, Eml2, Ephx2, Eps8, Ethe1, Etnk1, Exosc4, Ezr, Faap24, Fam120a, Fam76a, Farsb, Fbl, Fcgr3a, Fem1b, Fkbp1a, Fkbp5, Fth1, Fzd5, G3bp2, Gabarap, Gadd45a,
Galnt11, Gclm, Gda, Gdi2, Ghdc, Gldc, Glod5, Golga7, Gpx3, Gsta2, Gstt3, Hadhb, Herpud1, Hexa, Hfe, HIST1H4B, Hmga2, Hnrnpk, Hp, Hpn, Hprt1, Hspa4, Hspa5, Hspbap1, Iah1,
Ibsp, Immt, Inhbe, Ip6k1, Irak2, Itgb1, Kansl3, Katnbl1, Kdelr1, Klk1b3, Pnp, Lage3, Lamp1, Lcn2, Lgals3bp, LOC103690178, LOC690109, Lyz2, Man2c1, Manf, Mapk6, Mat2b, Mettl3, Mfn2, Mgat3,
Mgp, Mknk1, Mmp9, Mogs, Mpst, Mrfap1, Mrpl11, Mrpl15, Mrpl28, Mrps31, Mrps5, Mrps7, Nat8f3, Naxe, Ndfip1, Ndufb10, Ndufb5, Ndufv2, Nedd4l, Nedd8, Nfe2l2, Nherf1, Nlgn2, Nlrp6, Nme2,
Nnt, Nr1h4, Nudt4, Ostf1, Ovca2, P4hb, Pabir1, Pah, Palm2akap2, Pbld1, Pccb, Pdia3, Pecr, Perp, Pgam1, Pgk1, Pitpnb, Pklr, Plcg1, Pld2, Plekhb2, Plpbp, Plrg1, Pmm2, Pmpca,
Popdc2, Ppfia4, Ppif, Ppp2ca, Ppp2r1b, Ppp3r1, Prelid1, Prps1, Psma6, Psmc2, Psmd12, Psme2, Pttg1ip, Purb, Pxmp4, Rab11a, Rab11b, Rab11fip5, Rab6a, Rack1, Rbis, Rbp1, Rfk, Rfwd3, RGD1565889,
Rhoc, Rida, Rpl10, Rpl6, Rps19, Rps20, Rps6, Rpsa, Rrp7a, RT1-DMb, Rtl8a, S100a9, Sars1, Sccpdh, Sdcbp, Sdf2l1, Sdhd, Sec11a, Secisbp2l, Selenof, Selenop, Selenow, Sephs1, Serbp1, Serpini2,
Sert1, Sgta, Slc22a1, Slc22a2, Slc25a10, Slc27a2, Slc37a4, Slc38a2, Slc38a3, Slc48a1, Slc6a8, Slc7a12, Snn, Snrnp27, Snx3, Snx5, Sod2, Spcs3, Spp1, Sptbn1, Strip1, Suclg1, Sugp2, Sulf2, Swi5,
Tagln2, Tdrd7, Tfrc, Tgoln2, Timm10, Timm23, Tmed10, Tmed2, Tmem14c, Tmem223, Tmem252, Tmem50b, Tnfsf12, Tns1, Tsc22d1, Tst, Tuba1b, Tubb5, Txndc12, Txndc15, Tyrobp, Uba2, Ube2b, Ube2z, Urod,
Use1, Uso1, Usp2, Vdac2, Vdr, Vps25, Vps51, Wdr12, Wsb2, Xylb

Down-regulated or lower (290):
Aadat, Abcb6, Abhd14a, Abhd17c, Acaa1b, Acaa2, Acadl, Acadm, Acat1, Acbd3, Acsl4, Acsm2, Acss2, Acta2, Acy1, Acyp1, Adi1, Adprs, Auh, Agxt2, Ahcy, Aif1, Aifm1, Akr7a3, Alas2,
Aldh6a1, Anapc11, Anp32a, Anxa5, Apcs, Aqp7, Araf, Arpc1a, Atp5f1a, Atp5mc1, Atp5mc3, Atp5mf, Atp5po, Atp6v1c1, Atrnl1, Avpr2, Banf1, Baz1b, Bdh2, Bex3, Bkgd, Bloc1s2, Bmal1, Bnip3l, Bsg,
Btf3, C13h1orf115, C17h6orf62-ps1, Ca2, Calb1, Calm2, Calml4, Ccl6, Cd302, Cd63, Cd74, Cdc42, Cdc5l, Cela1, Ces1c, Ces1e, Clp1, Cmbl, Cndp1, Coa5, Col2a1, Col4a5, Commd8, Comt, Coprs,
Cox19, Cox7a2l, Crtap, Crym, Csde1, Cul3, Cuta, Cx3cl1, Cyp2e1, Cyp4a8, Dao, Dcxr, Decr1, Dhrs1, Dnaaf9, Dram2, Dync1li2, Eci3, Eef1b2, Eif3h, Eln, Elovl1, Enpep, Epcam, Esd,
Etfb, Fah, Fahd1, Fbln5, Fbp1, Fbxw5, Fh, Fn3k, Folr1, Fxyd2, G0s2, G6pc1, Galm, Gatm, Gclc, Ggh, Glul, Gng13, Grhpr, Grn, Gsta3, Gstp1, Gtf2h5, Hadh, Hao2,
Hbs1l, Hmgn1, Hnrnpm, Hsbp1, Hspa8, Hspe1, Idh3g, Igfbp3, Igfbp5, Inmt, Irak1, Isyna1, Itm2c, Itpa, Kank1, Kcna2, Kctd6, Khk, Kifc1, Kmo, Kmt5a, Krt7, Lactb2, Lamp2, Lamtor2,
Larp4b, Lhpp, LOC100125365, LOC686139, Lrp2, Lrpap1, Luc7l2, Lypla1, Marchf6, Mcee, Mcrip2, Mgst1, Mif, Mpp1, Mrpl16, Mrpl30, Mrpl43, Mrpl53, Mrps25, Msrb1, Ndrg1, Ndufa3, Ndufb8, Nedd4, Nfib,
Nid2, Nipsnap1, Nit1, Nrep, Nsmaf, Osgin1, Pacc1, Park7, Pck1, Pdzk1ip1, Pef1, Pfdn1, Pfdn5, Pgap6, Pgrmc1, Plod2, Pmvk, Pnrc1, Podxl, Ppp2cb, Prdx1, Prodh2, Prph, Psat1, Psma2,
Ptcd3, Pts, Pyroxd2, Rab29, Rbm8a, Rbpms2, Rere, Retsat, Rnf139, Rnf5, Rnls, Rpl12, Rpl23, Rpl29, Rpl32, Rpl35a, Rps11, Rps15, Rps17, Rps3a, Rps8, Rsrc2, RT1-Da, Samm50, Scnm1,
Sdhb, Shisa5, Slc16a1, Slc22a12, Slc25a30, Slc25a36, Slc25a4, Slc25a45, Slc25a52, Slc3a1, Slc4a4, Slco1a8, Smad5, Sod1, Son, Sparc, Srsf5, Ssna1, Ssr2, Stat3, Stmn1, Stmp1, Sult1c2a, Dst, Sumo3,
Sypl1, Taldo1, Tardbp, Tbca, Tbce, Tcea3, Tff3, Tgm2, Thnsl2, Tjp1, Tmed9, Tmem205, Tmem256, Tmem50a, Tmem80, Tmlhe, Tnfsf13, Tpm2, Trappc1, Trim35, Tsen34, Tspan3, Txn1, Uap1l1, Ubqln1,
UGT1A6, Umod, Upb1, Uqcrc2, Uqcrh, Urm1, Usp5, Vegfa, Wars1, Wbp2, Wdr1, Wtap, Ybx1, Ypel3, Zfp36l1
